actinomycin-d
Homo sapiens, Harmonizome dataset LINCS L1000 CMAP Chemical Perturbation Consensus Signatures

Set type: small molecule perturbation
Association: gene-small molecule associations by differential expression of gene following small molecule perturbation
Measurement: gene expression by L1000 assay

Increased expression (23):
- NXPH4 (neurexophilin 4)
- RPS10 (ribosomal protein S10)
- RPL23A (ribosomal protein L23a)
- RPS4Y1 (ribosomal protein S4 Y-linked 1)
- DDOST (dolichyl-diphosphooligosaccharide--protein glycosyltransferase non-catalytic subunit)
- RPL9 (ribosomal protein L9)
- RPS18 (ribosomal protein S18)
- CEP70 (centrosomal protein 70)
- RPL39 (ribosomal protein L39)
- ARHGAP44 (Rho GTPase activating protein 44)
- RPL30 (ribosomal protein L30)
- CFL1 (cofilin 1)
- MAOA (monoamine oxidase A)
- NOTCH4 (notch receptor 4)
- RPS4X (ribosomal protein S4 X-linked)
- CRELD1 (CRELD disulfide isomerase 1)
- RPL41 (ribosomal protein L41)
- CIB2 (calcium and integrin binding family member 2)
- CARS2 (cysteinyl-tRNA synthetase 2, mitochondrial)
- CTSV (cathepsin V)
- RPS24 (ribosomal protein S24)
- ZNF816 (zinc finger protein 816)
- ST14 (ST14 transmembrane serine protease matriptase)

Decreased expression (57):
- TMEM11 (transmembrane protein 11)
- SLC6A2 (solute carrier family 6 member 2)
- TBP (TATA-box binding protein)
- CDC25A (cell division cycle 25A)
- TIPARP (TCDD inducible poly(ADP-ribose) polymerase)
- JMJD6 (jumonji domain containing 6, arginine demethylase and lysine hydroxylase)
- GEMIN4 (gem nuclear organelle associated protein 4)
- SUV39H1 (SUV39H1 histone lysine methyltransferase)
- NFKBIA (NFKB inhibitor alpha)
- FOSL1 (FOS like 1, AP-1 transcription factor subunit)
- TTC4 (tetratricopeptide repeat domain 4)
- SAV1 (salvador family WW domain containing protein 1)
- CSRP1 (cysteine and glycine rich protein 1)
- MPHOSPH10 (M-phase phosphoprotein 10)
- KIF23 (kinesin family member 23)
- PCGF1 (polycomb group ring finger 1)
- CHTOP (chromatin target of PRMT1)
- ZNF217 (zinc finger protein 217)
- BCOR (BCL6 corepressor)
- MRM3 (mitochondrial rRNA methyltransferase 3)
- UTP25 (UTP25 small subunit processome component)
- NRIP1 (nuclear receptor interacting protein 1)
- TIMM9 (translocase of inner mitochondrial membrane 9)
- NGDN (neuroguidin)
- METTL18 (methyltransferase 18, RPL3 N3(tau)-histidine)
- GSPT2 (G1 to S phase transition 2)
- GNE (glucosamine (UDP-N-acetyl)-2-epimerase/N-acetylmannosamine kinase)
- ABCF3 (ATP binding cassette subfamily F member 3)
- SNW1 (SNW domain containing 1)
- NOL11 (nucleolar protein 11)
- PARP2 (poly(ADP-ribose) polymerase 2)
- ZNF202 (zinc finger protein 202)
- CHERP (calcium homeostasis endoplasmic reticulum protein)
- NXT1 (nuclear transport factor 2 like export factor 1)
- UBE2C (ubiquitin conjugating enzyme E2 C)
- RNF4 (ring finger protein 4)
- PELO (pelota mRNA surveillance and ribosome rescue factor)
- SEC24B (SEC24 homolog B, COPII component)
- DNAJB1 (DnaJ heat shock protein family (Hsp40) member B1)
- CREBBP (CREB binding lysine acetyltransferase)
- DNAJC2 (DnaJ heat shock protein family (Hsp40) member C2)
- MTPAP (mitochondrial poly(A) polymerase)
- CDK7 (cyclin dependent kinase 7)
- EIF4ENIF1 (eukaryotic translation initiation factor 4E nuclear import factor 1)
- DUSP7 (dual specificity phosphatase 7)
- BUB1 (BUB1 mitotic checkpoint serine/threonine kinase)
- NAA16 (N-alpha-acetyltransferase 16, NatA auxiliary subunit)
- KIF18A (kinesin family member 18A)
- PHF20 (PHD finger protein 20)
- FOXJ3 (forkhead box J3)
- NCAPH (non-SMC condensin I complex subunit H)
- KIF2A (kinesin family member 2A)
- HJURP (Holliday junction recognition protein)
- PLK4 (polo like kinase 4)
- BRD1 (bromodomain containing 1)
- NUP62 (nucleoporin 62)
- ZNF574 (zinc finger protein 574)
